# LJP006 PC3 24H-radicicol-0.12

Organism: Homo sapiens
Source: Enrichr library LINCS L1000 Chem Pert
Set type: genes differentially expressed after treatment with a drug or compound
Resource: https://clue.io/

Up-regulated or higher (25):
- ABCC5 (ATP binding cassette subfamily C member 5)
- ADIRF (adipogenesis regulatory factor)
- AXIN1 (axin 1)
- CD24 (CD24 molecule)
- CLEC3B (C-type lectin domain family 3 member B)
- COPZ2 (coat protein complex I subunit zeta 2)
- CXCL14 (C-X-C motif chemokine ligand 14)
- FKBP14 (FKBP prolyl isomerase 14)
- GCLC (glutamate-cysteine ligase catalytic subunit)
- GPC3 (glypican 3)
- GPC4 (glypican 4)
- GPNMB (glycoprotein nmb)
- ICAM1 (intercellular adhesion molecule 1)
- LYZ (lysozyme)
- PLAGL1 (PLAG1 like zinc finger 1)
- PLOD2 (procollagen-lysine,2-oxoglutarate 5-dioxygenase 2)
- PRDX2 (peroxiredoxin 2)
- SDC2 (syndecan 2)
- SELENOP (selenoprotein P)
- SLPI (secretory leukocyte peptidase inhibitor)
- STC2 (stanniocalcin 2)
- STOM (stomatin)
- TFRC (transferrin receptor)
- TMEM47 (transmembrane protein 47)
- TRAM2 (translocation associated membrane protein 2)

Down-regulated or lower (39):
- AGR2 (anterior gradient 2, protein disulphide isomerase family member)
- APOD (apolipoprotein D)
- AZGP1 (alpha-2-glycoprotein 1, zinc-binding)
- CDC25B (cell division cycle 25B)
- CEACAM5 (CEA cell adhesion molecule 5)
- CEACAM6 (CEA cell adhesion molecule 6)
- CRYBG1 (crystallin beta-gamma domain containing 1)
- CX3CR1 (C-X3-C motif chemokine receptor 1)
- DBI (diazepam binding inhibitor, acyl-CoA binding protein)
- DDC (dopa decarboxylase)
- ETV1 (ETS variant transcription factor 1)
- FABP1 (fatty acid binding protein 1)
- GATA3 (GATA binding protein 3)
- HLA-DQA1 (major histocompatibility complex, class II, DQ alpha 1)
- HLA-DQB1 (major histocompatibility complex, class II, DQ beta 1)
- LCN2 (lipocalin 2)
- LY6E (lymphocyte antigen 6 family member E)
- MLLT11 (MLLT11 transcription factor 7 cofactor)
- MLPH (melanophilin)
- MMP1 (matrix metallopeptidase 1)
- MRPS2 (mitochondrial ribosomal protein S2)
- NEFH (neurofilament heavy chain)
- OLFM4 (olfactomedin 4)
- PDZK1IP1 (PDZK1 interacting protein 1)
- PIK3R1 (phosphoinositide-3-kinase regulatory subunit 1)
- PKIA (cAMP-dependent protein kinase inhibitor alpha)
- PLAC8 (placenta associated 8)
- PLAT (plasminogen activator, tissue type)
- PROM1 (prominin 1)
- RALGDS (ral guanine nucleotide dissociation stimulator)
- RARRES1 (retinoic acid receptor responder 1)
- SF1 (splicing factor 1)
- SOX9 (SRY-box transcription factor 9)
- TCN1 (transcobalamin 1)
- TFF3 (trefoil factor 3)
- TMEM158 (transmembrane protein 158)
- TSPAN8 (tetraspanin 8)
- TTC39A (tetratricopeptide repeat domain 39A)
- WLS (Wnt ligand secretion mediator)
